Organism: Homo sapiens
Source: Harmonizome dataset Tahoe Therapeutics Tahoe 100M Perturbation Atlas
Set type: drug perturbation
Association: gene-drug perturbation associations by differential expression of gene following drug perturbation
Measurement: gene expression by RNA-seq

Increased expression (100):
- PDE4D (phosphodiesterase 4D)
- SAMD4A (sterile alpha motif domain containing 4A)
- HDAC9 (histone deacetylase 9)
- PDE4B (phosphodiesterase 4B)
- ENOX1 (ecto-NOX disulfide-thiol exchanger 1)
- TXNRD1 (thioredoxin reductase 1)
- IMMP2L (inner mitochondrial membrane peptidase subunit 2)
- EEF1A1 (eukaryotic translation elongation factor 1 alpha 1)
- ANK2 (ankyrin 2)
- CRIM1 (cysteine rich transmembrane BMP regulator 1)
- RTN4 (reticulon 4)
- EGFR (epidermal growth factor receptor)
- RBM39 (RNA binding motif protein 39)
- DOCK3 (dedicator of cytokinesis 3)
- PDGFC (platelet derived growth factor C)
- PICALM (phosphatidylinositol binding clathrin assembly protein)
- SMYD3 (SET and MYND domain containing 3)
- TBC1D5 (TBC1 domain family member 5)
- ANKRD11 (ankyrin repeat domain 11)
- VMP1 (vacuole membrane protein 1)
- FLNB (filamin B)
- CDC42BPA (CDC42 binding protein kinase alpha)
- ADAM9 (ADAM metallopeptidase domain 9)
- LPP (LIM domain containing preferred translocation partner in lipoma)
- RPL3 (ribosomal protein L3)
- TGFBR3 (transforming growth factor beta receptor 3)
- PPP2R2A (protein phosphatase 2 regulatory subunit Balpha)
- DYRK1A (dual specificity tyrosine phosphorylation regulated kinase 1A)
- PTBP2 (polypyrimidine tract binding protein 2)
- NT5C2 (5'-nucleotidase, cytosolic II)
- SSBP2 (single stranded DNA binding protein 2)
- MED13L (mediator complex subunit 13L)
- HIVEP2 (HIVEP zinc finger 2)
- FNIP1 (folliculin interacting protein 1)
- ZNF292 (zinc finger protein 292)
- SLC7A11 (solute carrier family 7 member 11)
- PYGB (glycogen phosphorylase B)
- EXT1 (exostosin glycosyltransferase 1)
- KDM6A (lysine demethylase 6A)
- ECT2 (epithelial cell transforming 2)
- PSAT1 (phosphoserine aminotransferase 1)
- PLPP3 (phospholipid phosphatase 3)
- ZFAND3 (zinc finger AN1-type containing 3)
- DHX15 (DEAH-box helicase 15)
- FNDC3B (fibronectin type III domain containing 3B)
- DOCK1 (dedicator of cytokinesis 1)
- TRIM25 (tripartite motif containing 25)
- MSI2 (musashi RNA binding protein 2)
- BTBD9 (BTB domain containing 9)
- MNAT1 (MNAT1 component of CDK activating kinase)
- XKR6 (XK related 6)
- SPATS2L (spermatogenesis associated serine rich 2 like)
- WDR43 (WD repeat domain 43)
- PSME4 (proteasome activator subunit 4)
- SFPQ (splicing factor proline and glutamine rich)
- SRPK2 (SRSF protein kinase 2)
- TSC22D1 (TSC22 domain family member 1)
- ADAM10 (ADAM metallopeptidase domain 10)
- ZBTB20 (zinc finger and BTB domain containing 20)
- AHCYL2 (adenosylhomocysteinase like 2)
- CCNL1 (cyclin L1)
- RERE (arginine-glutamic acid dipeptide repeats)
- CTNNB1 (catenin beta 1)
- YAP1 (Yes1 associated transcriptional regulator)
- ZNF608 (zinc finger protein 608)
- RHBDD1 (rhomboid domain containing 1)
- MED13 (mediator complex subunit 13)
- ITGB1 (integrin subunit beta 1)
- CNOT1 (CCR4-NOT transcription complex subunit 1)
- ZNF644 (zinc finger protein 644)
- CEP192 (centrosomal protein 192)
- AZIN1 (antizyme inhibitor 1)
- GARS1 (glycyl-tRNA synthetase 1)
- MON2 (MON2 regulator of endosome-to-Golgi trafficking)
- CCNY (cyclin Y)
- CLIC4 (CLIC family member 4)
- TCF12 (transcription factor 12)
- SESN2 (sestrin 2)
- TMEM65 (transmembrane protein 65)
- ARHGEF12 (Rho guanine nucleotide exchange factor 12)
- TRIO (trio Rho guanine nucleotide exchange factor)
- EHMT1 (euchromatic histone lysine methyltransferase 1)
- OGT (O-linked N-acetylglucosamine (GlcNAc) transferase)
- PHC3 (polyhomeotic homolog 3)
- GSK3B (glycogen synthase kinase 3 beta)
- BCAS3 (BCAS3 microtubule associated cell migration factor)
- PTK2 (protein tyrosine kinase 2)
- PTPRG (protein tyrosine phosphatase receptor type G)
- MDN1 (midasin AAA ATPase 1)
- ZNFX1 (zinc finger NFX1-type containing 1)
- LARP4B (La ribonucleoprotein 4B)
- PPP3CA (protein phosphatase 3 catalytic subunit alpha)
- SLC9D1 (solute carrier family 9 member D1)
- ATXN7 (ataxin 7)
- ARIH1 (ariadne RBR E3 ubiquitin protein ligase 1)
- WDFY3 (WD repeat and FYVE domain containing 3)
- KLC1 (kinesin light chain 1)
- TRIM44 (TRIM family member 44)
- NFAT5 (nuclear factor of activated T cells 5)
- MAP4K4 (mitogen-activated protein kinase kinase kinase kinase 4)

Decreased expression (100):
PTMA GAPDH RPS6 TPT1 RPS8 HSP90AA1 ACTG1 BMP10 RPL35A RPLP1 TMSB4X ARL4C HSP90B1 RPL34 PKM RPL31 CPED1 RPL19 CCND1 RPL12 HSPB1 RPS19 AHNAK SCD RPL26
RPLP2 RPL23 RPL37A ENO1 HSPA5 S100A4 RPS13 LDHA TM4SF1 DLG1 RPS23 HSPD1 HSP90AB1 PABPC1 CAMKMT RPL9 MINDY2 CALM2 RPLP0 S100A6 LOC112694756 RPL7A RACK1 RPL32 NPAS2
RPS16 VCL RPS3 CACNB4 S100A9 RPS25 PGK1 NAP1L1 EBNA1BP2 TNFRSF11B RPL8 S100A10 RPS27A RPL18 TPI1 RPS14 RPS24 KPNB1 RPL5 PFN1 RPL7 GNAS RPS21 TMSB10 NFE2L2
RPL11 HSPH1 RSL1D1 RPL35 EIF1 TPM4 LOC102724023 RPL10A MYL12B RPL37 SERPINB1 ANXA1 RPL36 B3GALT1 IRF2BP2 RPS12 RPL27A RPS11 RPL17-C18orf32 NUCKS1 RBMS3 RPL38 RPL30 RPS10 RPS17

Set: Paclitaxel_SNU-1
Paclitaxel perturbation in SNU-1 cell line (Tahoe Therapeutics)
